# Screen Isoginkgetin Blocks Elongation GSE86857 7

Organism: Homo sapiens
Source: Enrichr library RNAseq Automatic GEO Signatures Human
Set type: genes differentially expressed between conditions of a GEO RNA-seq study

Up-regulated or higher (250):
SNRPD2, H2BC11, S100A6, HMGB1, H3C13, LAPTM4B, RARS1, RPL39, CAPZA1, RPL29, CSDE1, NACA, RPL35, DSTN, ARPC4, PSMA2, RPS21, TMSB10, CD24, TARS1, H4C3, PLLP, RPL36, ANXA1, TLN1,
PXDN, PAIP1, RPL36A, RPL14, H2AC20, LDHA, XRCC5, MMADHC, GDI2, GALNT1, PRDX5, GHITM, PEBP1, ITGB1, XRCC6, RPS23, COL3A1, HINT1, SELENOF, PSMB3, COXFA4, RPS6, CNBP, MCAM, BSG,
CCNG1, PHB1, PRELID1, YWHAQ, FSTL1, EEF1B2, PERP, EIF4H, ACSL4, RPL9, SINHCAFP3, RPL37A, ENO1, CDC42, MYL6, H2AZ1, MYL12B, PPIA, RPL19, ATP5F1B, BASP1, PTMA, COL4A2, GOLPH3, ARF1,
RPS4X, TGFBI, RPS15, ANXA5, ATP5MF, PRDX1, RAN, TAGLN2, ARPC3, TXNDC5, CCNB1, ATP5PB, RPS24, FLNA, CDKN2A, CLIC4, RPS10, RPS3, B2M, NDUFS5, H2BC12L, CTNNB1, CCT5, RPL7, OXCT1,
TMSB4X, STRAP, RPS14, STOM, RPL24, RPS7, RPS26, CFL1, PRKAR1A, EIF5A, CD63, TMEM123, KDELR2, STMN1, RPS27A, CD59, EEF1A1, TMEM167A, HSPE1, FTH1, NHP2, IL6ST, TUBB, SNRPB, EDIL3,
RPL6, PGK1, RPL26, EEF1G, P4HB, FAT1, S100A4, RPS9, PTP4A2, RPL15, PSMA7, BTF3, RPL41P2, RPS17, PPP1CB, RPL8, TXN, PSMC2, HLA-B, EIF3E, SNU13, RPL11, LGALS1, PRDX6, RPS25,
MIF, SRP9, CYC1, PSMB1, TMBIM6, UBB, ST13, NME2, NQO1, TOMM5, C1QBP, RPL31, PPIB, SEMA3C, H3-3A, LTAP1, RPS12, RPS19, H1-2, TMA7, TM9SF2, UQCRH, YBX1, LAMP1, CLTA,
UBA52, GLUD1, TPI1, IGFBP7, SUB1, RPS15A, ARPP19, PGRMC1, RPL9P8, SUMO1, FSCN1, ACTR3, SLC25A3, GLO1, FTL, PTTG1, RHOA, PRDX3, DNAJA1, ARL6IP1, OAZ1, ANXA2, RPL18, SF3B1, FBN1,
UBC, VMA21, RPL30, RPLP0, TUBA1B, RPL34, RPL35A, SZRD1, RPS5, TPM2, GAPDH, TAF9, CTNNA1, CLIC1, TCP1, FAU, MORF4L2, MSN, VCP, CYCS, PSMB6, SPINK6, H2BC17, H3C2, EIF3I,
MRPL51, LDHB, ZPR1, CHCHD2, H1-5, STOML2, UQCRC1, PLS3, CKS2, SLC25A5, CALM2, UQCRQ, SLIRP, ITGAV, NUCKS1, RPL27, CCNA2, PGAM1, MTPN, RPS27, RPL36AL, PFN1, VIM, H3-3B, HDLBP

Down-regulated or lower (250):
TRMT5, ZNF133, KDM2B, POM121C, ODF2L, WDPCP, SNHG33, ZFPM1, RACK1, RPL3, USP49, PUM2, TSPAN31, RPL23, SPPL2B, FASTKD4, MTND4P12, MT-ND1, POLR2J3, SRSF5, HECTD4, USP8, TENT4A, PRRG3, DKC1,
ESRP2, SIAE, TAS1R3, TPP1, RP11-864I4.1, TAF1, CHST12, DGCR8, CCNL1, RANBP1, VEGFA, ZNF354B, PEAK1, C15orf40, COX7C, ALS2CL, COL27A1, RAD51D, RPL10, ZNF397, ARHGEF26, NFAT5, RGS16, TMEM107, SCYL3,
MT-ND3, SHF, HINT3, RPS8, SRGAP1, C19orf48P, SCAF4, FOXL2NB, CCDC9B, NOP56, RBMX, RPS20, SLC27A3, AUP1, CLK3, PCNX3, MT-CO2, HNRNPH3, FANCA, MST1R, SETD1A, SCAMP4, PRPF38B, MT-ATP6, PHB2,
NAV3, ARID3A, ING1, KLLN, MT-ND5, EIF4A1, CTC1, SNHG32, HSPA8, RPL5, EIF4A2, C19orf44, CSKMT, ARSD, RP11-217O12.1, MT-CYB, HTN1, HERC2P3, LRRK1, CBS, NEDD4, TMEM214, TSPAN14, PTCH2, PCSK6,
MTRNR2L1, RPL4, FAM120C, RIMKLB, DENND4B, WDR6, ZNF432, SFT2D3, SLITRK5, KMT2D, BLTP3A, DNAJB12, ACVR2B, NBPF9, MICA, LRIG2, KPNA5, LAMA1, AC010970.2, PPRC1, ZNF740, BMP5, SLC12A3, WASH5P, HLA-DQA1,
TRPM4, TAF1D, IRS2, CCDC169, ANGEL1, KAT7, RPL27A, C8orf58, NPC1, SMG1P4, MORN1, TSPAN8, ZNF638, TBX3, NCALD, MCMDC2, RPS11, ATXN2, RPL13, RPS13, SLC25A45, MYPN, SETD6, RPL21, SLC4A1,
RPL17, MT-ND2, TPT1, LIPG, AC011330.5, EZH2, AFG3L1P, ZBTB25, SHISA9, RP1-76C18.1, MTATP6P1, RPL13A, RPSA, PCNT, SULT1B1, ZNF333, MT-ND4, SSBP2, TTC19, GJC1, ACTL10, POLH, CYSLTR1, EP400, MT-ND6,
ASS1, BEST1, NOP53, TTI2, GNL3, NSMF, TRIM52, MYO1G, PLEKHA6, POM121, WFIKKN1, MTND1P23, TSPAN7, TICRR, DDX39B, ZFP36L2, USP4, ZDHHC23, CSAD, TNPO2, ANK3, NKTR, GPRC5A, ATXN3, AKAP13,
WDR74, RPS2, AP000347.2, NUTM2HP, EML2, RPL32, RPL23A, CDC5L, RP11-488L18.4, CFAP54, RABGGTB, MIDN, CHD7, RPL7A, RP13-1032I1.10, TSC22D2, RASEF, RPL18A, CELSR2, LENG8, DNASE1, CHERP, ZNF75A, PRDM15, NPIPB3,
GRAMD4P3, PPM1N, ZMYM2, MAP1LC3B, TBC1D8B, SLC35E3, DBP, TMEM184A, RPS3A, MT-CO1, TBL1X, TMC5, FSD2, RP11-10O17.1, ZNF26, SULT1A1, BRD4, ABCC2, KDM6A, BORCS8, TFAP2A, SACK1A, CARD9, LRRC37A4P, ARRDC1

Study: GSE86857
